# CPC016 MCF7 6H-pd 123319 ditrifluoroacetate-10.0

Organism: Homo sapiens
Source: Enrichr library LINCS L1000 Chem Pert
Set type: genes differentially expressed after treatment with a drug or compound
Resource: https://clue.io/

Up-regulated or higher (40):
HTR5A, PPP1CA, ASAP2, OPRM1, ABCC5, KCNK15, MVB12B, CYCS, LAMB4, CUL4B, RENBP, WASHC3, TAPBPL, NR2E3, PWP1, SLC26A1, TMT1A, CCDC30, ADRA2A, ARHGEF18, CD63, PVR, ACBD3, LDB3, HAVCR1,
PNLIPRP2, STUM, TJAP1, NFKBIB, SYNRG, L1CAM, DTNA, COPS8, PSMB1, RPAP1, CFAP68, CTSE, KDM4B, NEU2, PVALB

Down-regulated or lower (36):
ZYX ZNHIT2 MELK AKT3 CASP10 CA9 GABRP CD27 CACYBP PRKCQ CLASP2 BABAM2 ASMT APC CDK10 KIF18B HRH3 ELP4 PCNX4 BRD4 MAPKBP1 DLEC1 FRS2 HADHA SPEN
FZD1 DOT1L CREM MAIP1 ECEL1 ADCY2 HBB ALDH4A1 ERBB3 ARHGAP35 ZSCAN12
